Gene list: LMF2
Species: Homo sapiens
Database: Harmonizome dataset CM4AI KOLF21J CRISPRi Gene Perturbation Atlas
Description: lipase maturation factor 2.  (NCBI Entrez Gene Database, 91289)
Set type: gene perturbation
Association: gene-gene perturbation associations by differential expression of gene A following perturbation of gene B
Measurement: gene expression by RNA-seq

Increased expression (238):
SYCP2, CUTA, SDR9C7, SERPINA10, SERPINA12, CD1C, SMAP2, CABP4, PPBP, NANOS3, TNFRSF6B, ZNF492, CARD18, SLC6A1, NTRK1, HABP2, CFHR3, SIX6, TMPRSS11D, HLF, SLC6A18, CD274, CD6, SRMS, DNASE1L2,
CRB1, DCAF4L1, SSTR3, MFAP4, BAAT, OR2AJ1, RAB23, KHDC3L, PSCA, CRH, GNRHR, MISP, SLC30A4, SCNN1G, RSPO3, PDYN, PGBDF, CNTNAP4, NCF1, MYBPC1, KCNJ9, PTH2, PAX6, OLIG1, GDNF,
CAPS, RAET1G, TEKTL1, HTD2, NECTIN4, EIF2S3B, GBP6, GBP3, AVPR1A, AVPR1B, PNLIPRP1, MYH7, TMIGD1, TMEM275, TBXT, CATSPERZ, PRR20G, MAP3K4-AS1, RPS21-DT, PRRT1B, SMIM45, H3C14, FYB2, IHO1, NFILZ,
CBY2, KRT86, TAF9B, SLC2A7, APOBEC1, DMBX1, HAPLN2, SCN10A, GLYCTK, OR2J1, CCR6, GGT5, ATP13A5, RS1, CFAP45, SCN7A, GSC, RSPH4A, APOBEC3A, ANO3, TMEM40, DOK2, GRAP, ZNF441, FMR1NB,
ALG10B, CELA2A, CD300E, TBC1D21, BCL2A1, GP9, CST1, C11orf97, HHLA2, CXCR5, QNG1, RTBDN, TAS2R50, LRTM2, LCNL1, DNAH12, OR13A1, PLA2G4E, G0S2, NPPA, NACA2, CCL27, SLA2, SMAD9, OXGR1,
MAP3K19, TBC1D10C, ZC3H12D, SIGLEC15, SLC6A20, PGR, NYX, RBBP8NL, IL27, EOMES, NPY2R, KLK4, ZCCHC12, SLC22A24, CPA3, CDH19, GABRR3, C2CD4B, PCDHGA3, URAD, SERPINA6, KCNN4, IL1B, DRC1, WDFY4,
CLEC2A, LAMP3, ARHGEF28, OR56A5, PMCH, CLCNKB, TGM6, IFITM10, MMP19, SHISA3, GGN, NEUROD2, WFDC11, AREG, ANKRD30A, BOD1L2, LRRC74B, ANKRD33, GALNT15, OR56B1, GPBAR1, CARD6, EPX, ETV2, DHFR2,
RGS20, NGF, TBCC, H2BC8, PGAM2, PRPF40B, DZIP1, FPR3, DTX2, KDM1B, TSNAX, KCNJ6, PSMB10, ARFRP1, DDIT4L, SAXO1, TDRD7, KIF3B, ACBD7, ZNF569, DRAXIN, TIMM10, GATC, PYGO2, PCCA,
LGALS1, FKBP4, PIGX, IGSF1, ARMC1, TRPT1, CCDC66, KIAA1191, PARPBP, ASXL1, CEMIP2, CIDEB, TK2, ABHD2, ZNF534, MESP1, HSPA1L, CXCL13, PFN4, CIITA, CFAP100, CLIC2, RYK, GPR37, SLC4A11,
ACHE, RILPL1, TUBG1, DYNLRB1, PSIP1, NBEA, GEM, SLC9B2, OLFML2A, SPG7, ZNF655, SELENOW, ZNF415

Decreased expression (105):
- CHCT1 (CHD1 helical C-terminal domain containing 1)
- RASA4B (RAS p21 protein activator 4B)
- MSC (musculin)
- NLRP10 (NLR family pyrin domain containing 10)
- SERPINF2 (serpin family F member 2)
- TMEM121 (transmembrane protein 121)
- NPIPA5 (nuclear pore complex interacting protein family member A5)
- MMP28 (matrix metallopeptidase 28)
- CYP27B1 (cytochrome P450 family 27 subfamily B member 1)
- NABP1 (nucleic acid binding protein 1)
- EPSTI1 (epithelial stromal interaction 1)
- PAPSS2 (3'-phosphoadenosine 5'-phosphosulfate synthase 2)
- CLCNKA (chloride voltage-gated channel Ka)
- BTC (betacellulin)
- PLIN1 (perilipin 1)
- HPCAL4 (hippocalcin like 4)
- CFAP119 (cilia and flagella associated protein 119)
- CPHXL2 (cytoplasmic polyadenylated homeobox like 2)
- SPATS1 (spermatogenesis associated serine rich 1)
- ZNF528 (zinc finger protein 528)
- SLC2A9 (solute carrier family 2 member 9)
- OSTN (osteocrin)
- WDR93 (WD repeat domain 93)
- LYSMD2 (LysM domain containing 2)
- ISM2 (isthmin 2)
- NCAN (neurocan)
- SLC22A14 (solute carrier family 22 member 14)
- COL7A1 (collagen type VII alpha 1 chain)
- ABCA13 (ATP binding cassette subfamily A member 13)
- ABCA12 (ATP binding cassette subfamily A member 12)
- ENTPD3 (ectonucleoside triphosphate diphosphohydrolase 3)
- NIPAL1 (NIPA like domain containing 1)
- DRD3 (dopamine receptor D3)
- CER1 (cerberus 1, DAN family BMP antagonist)
- GABRB1 (gamma-aminobutyric acid type A receptor subunit beta1)
- NT5DC4 (5'-nucleotidase domain containing 4)
- APBB1IP (amyloid beta precursor protein binding family B member 1 interacting protein)
- ESPNL (espin like)
- GNG8 (G protein subunit gamma 8)
- DNAI1 (dynein axonemal intermediate chain 1)
- F3 (coagulation factor III, tissue factor)
- DIRAS1 (DIRAS family GTPase 1)
- CDNF (cerebral dopamine neurotrophic factor)
- SOX10 (SRY-box transcription factor 10)
- PIWIL4 (piwi like RNA-mediated gene silencing 4)
- LMF2 (lipase maturation factor 2)
- ADRA1D (adrenoceptor alpha 1D)
- HEXB (hexosaminidase subunit beta)
- NUCLEOLIN (nucleolin multifunctional protein)
- TSSK3 (testis specific serine kinase 3)
- SNRPN (small nuclear ribonucleoprotein polypeptide N)
- IMPACT (impact RWD domain protein)
- ANO9 (anoctamin 9)
- ARVCF (ARVCF delta catenin family member)
- SLC1A5 (solute carrier family 1 member 5)
- EED (embryonic ectoderm development)
- CUBN (cubilin)
- IPCEF1 (interaction protein for cytohesin exchange factors 1)
- BIVM (basic, immunoglobulin-like variable motif containing)
- SEL1L3 (SEL1L family member 3)
- POLR3A (RNA polymerase III subunit A)
- OR2F1 (olfactory receptor family 2 subfamily F member 1)
- FBXO15 (F-box protein 15)
- MROH6 (maestro heat like repeat family member 6)
- SNAP47 (synaptosome associated protein 47)
- FUT1 (fucosyltransferase 1 (H blood group))
- NAGPA (N-acetylglucosamine-1-phosphodiester alpha-N-acetylglucosaminidase)
- PSME4 (proteasome activator subunit 4)
- FPGS (folylpolyglutamate synthase)
- ERLEC1 (endoplasmic reticulum lectin 1)
- WRNIP1 (WRN helicase interacting protein 1)
- PTPRN2 (protein tyrosine phosphatase receptor type N2)
- PHETA2 (PH domain containing endocytic trafficking adaptor 2)
- GPSM3 (G protein signaling modulator 3)
- IFNLR1 (interferon lambda receptor 1)
- ZNF57 (zinc finger protein 57)
- SPDYE16 (speedy/RINGO cell cycle regulator family member E16)
- SHC1 (SHC adaptor protein 1)
- CEP57 (centrosomal protein 57)
- PPP1R14A (protein phosphatase 1 regulatory inhibitor subunit 14A)
- TM9SF1 (transmembrane 9 superfamily member 1)
- TIE1 (tyrosine kinase with immunoglobulin like and EGF like domains 1)
- DACT3 (dishevelled binding antagonist of beta catenin 3)
- CERS2 (ceramide synthase 2)
- SIAH2 (siah E3 ubiquitin protein ligase 2)
- EXT1 (exostosin glycosyltransferase 1)
- GRIA1 (glutamate ionotropic receptor AMPA type subunit 1)
- TYW1 (tRNA-yW synthesizing protein 1 homolog)
- UROS (uroporphyrinogen III synthase)
- RPTOR (regulatory associated protein of MTOR complex 1)
- RGPD2 (RANBP2 like and GRIP domain containing 2)
- MRPL58 (mitochondrial ribosomal protein L58)
- DAAM2 (dishevelled associated activator of morphogenesis 2)
- NOMO3 (NODAL modulator 3)
- MMP2 (matrix metallopeptidase 2)
- NSG1 (neuronal vesicle trafficking associated 1)
- CDR2L (cerebellar degeneration related protein 2 like)
- RASEF (RAS and EF-hand domain containing)
- SLC16A9 (solute carrier family 16 member 9)
- SLC71A1 (solute carrier family 71 member 1)
- ARIH1 (ariadne RBR E3 ubiquitin protein ligase 1)
- TSPAN17 (tetraspanin 17)
- FTO (FTO alpha-ketoglutarate dependent dioxygenase)
- ASTN1 (astrotactin 1)
- CDH24 (cadherin 24)
